trovafloxacin 62959 human GSE9166 sample 2629
Homo sapiens, Enrichr library Drug Perturbations from GEO

Study: GSE9166
Set type: genes differentially expressed after treatment with a drug or compound
Resource: http://www.ncbi.nlm.nih.gov/geo/

Up-regulated or higher (141):
- CEBPA (CCAAT enhancer binding protein alpha)
- SOD2 (superoxide dismutase 2)
- MT1M (metallothionein 1M)
- KLF6 (KLF transcription factor 6)
- RPL21 (ribosomal protein L21)
- APOH (apolipoprotein H)
- RPL23A (ribosomal protein L23a)
- APOC3 (apolipoprotein C3)
- DEPP1 (DEPP autophagy regulator 1)
- ORM1 (orosomucoid 1)
- TIMP1 (TIMP metallopeptidase inhibitor 1)
- SRSF3 (serine and arginine rich splicing factor 3)
- FGA (fibrinogen alpha chain)
- HPX (hemopexin)
- SLC30A1 (solute carrier family 30 member 1)
- NACA (nascent polypeptide associated complex subunit alpha)
- CFB (complement factor B)
- CYP1A2 (cytochrome P450 family 1 subfamily A member 2)
- NOP10 (NOP10 ribonucleoprotein)
- MT1X (metallothionein 1X)
- FOXO3 (forkhead box O3)
- MT2A (metallothionein 2A)
- CHKA (choline kinase alpha)
- SPINK1 (serine peptidase inhibitor Kazal type 1)
- LOC100505584
- CNBP (CCHC-type zinc finger nucleic acid binding protein)
- FZD5 (frizzled class receptor 5)
- ZNF611 (zinc finger protein 611)
- EIF1 (eukaryotic translation initiation factor 1)
- HNRNPDL (heterogeneous nuclear ribonucleoprotein D like)
- SNORA21 (small nucleolar RNA, H/ACA box 21)
- GC (GC vitamin D binding protein)
- SERPINA1 (serpin family A member 1)
- RPL37A (ribosomal protein L37a)
- IFITM1 (interferon induced transmembrane protein 1)
- RPL41 (ribosomal protein L41)
- PACSIN2 (protein kinase C and casein kinase substrate in neurons 2)
- SAA2 (serum amyloid A2)
- RPS29 (ribosomal protein S29)
- APOC1 (apolipoprotein C1)
- RPL27 (ribosomal protein L27)
- COX7C (cytochrome c oxidase subunit 7C)
- APOA2 (apolipoprotein A2)
- UBD (ubiquitin like modifier D)
- GDF15 (growth differentiation factor 15)
- CRP (C-reactive protein)
- AQP9 (aquaporin 9)
- RPS24 (ribosomal protein S24)
- PLPP3 (phospholipid phosphatase 3)
- SERPINA3 (serpin family A member 3)
- COX6C (cytochrome c oxidase subunit 6C)
- PTRH2 (peptidyl-tRNA hydrolase 2)
- MT1HL1 (metallothionein 1H like 1)
- UTP3 (UTP3 small subunit processome component)
- CDKN1A (cyclin dependent kinase inhibitor 1A)
- C1R (complement C1r)
- MT1G (metallothionein 1G)
- BAAT (bile acid-CoA:amino acid N-acyltransferase)
- HMOX1 (heme oxygenase 1)
- IFIT2 (interferon induced protein with tetratricopeptide repeats 2)
- IFITM3 (interferon induced transmembrane protein 3)
- ATP5F1E (ATP synthase F1 subunit epsilon)
- AQP3 (aquaporin 3 (Gill blood group))
- RPL37 (ribosomal protein L37)
- COX6B1 (cytochrome c oxidase subunit 6B1)
- IFITM2 (interferon induced transmembrane protein 2)
- PLA2G2A (phospholipase A2 group IIA)
- NFKBIA (NFKB inhibitor alpha)
- RND3 (Rho family GTPase 3)
- FABP1 (fatty acid binding protein 1)
- RPL18 (ribosomal protein L18)
- SERPINE1 (serpin family E member 1)
- C3 (complement C3)
- MT4 (metallothionein 4)
- HNRNPC (heterogeneous nuclear ribonucleoprotein C)
- LBP (lipopolysaccharide binding protein)
- PER1 (period circadian regulator 1)
- TIMM8B (translocase of inner mitochondrial membrane 8 homolog B)
- RARRES2 (retinoic acid receptor responder 2)
- HP (haptoglobin)
- C4BPA (complement component 4 binding protein alpha)
- TMEM176A (transmembrane protein 176A)
- NR1D1 (nuclear receptor subfamily 1 group D member 1)
- B2M (beta-2-microglobulin)
- SRSF7 (serine and arginine rich splicing factor 7)
- TRIB1 (tribbles pseudokinase 1)
- ORM2 (orosomucoid 2)
- TRMT112 (tRNA methyltransferase activator subunit 11-2)
- SRSF2 (serine and arginine rich splicing factor 2)
- RPL26 (ribosomal protein L26)
- CYB5A (cytochrome b5 type A)
- C4A (complement C4A (Chido/Rodgers blood group))
- SERPING1 (serpin family G member 1)
- HPR (haptoglobin-related protein)
- TNFAIP3 (TNF alpha induced protein 3)
- RHOB (ras homolog family member B)
- FAU (FAU ubiquitin like and ribosomal protein S30 fusion)
- C1S (complement C1s)
- MT1F (metallothionein 1F)
- RAB1A (RAB1A, member RAS oncogene family)
- TRIAP1 (TP53 regulated inhibitor of apoptosis 1)
- FGB (fibrinogen beta chain)
- GADD45A (growth arrest and DNA damage inducible alpha)
- MT1E (metallothionein 1E)
- COPS2 (COP9 signalosome subunit 2)
- CD63 (CD63 molecule)
- MT1H (metallothionein 1H)
- AGT (angiotensinogen)
- SLC38A2 (solute carrier family 38 member 2)
- BHLHE40 (basic helix-loop-helix family member e40)
- ZMAT3 (zinc finger matrin-type 3)
- CYP1A1 (cytochrome P450 family 1 subfamily A member 1)
- YBX1 (Y-box binding protein 1)
- RPL39 (ribosomal protein L39)
- APOA1 (apolipoprotein A1)
- TENT5A (terminal nucleotidyltransferase 5A)
- SLC20A1 (solute carrier family 20 member 1)
- RRAGC (Ras related GTP binding C)
- RPS15A (ribosomal protein S15a)
- SERPINC1 (serpin family C member 1)
- APOC2 (apolipoprotein C2)
- CP (ceruloplasmin)
- PLK2 (polo like kinase 2)
- GADD45B (growth arrest and DNA damage inducible beta)
- FGG (fibrinogen gamma chain)
- RPL19 (ribosomal protein L19)
- RPL32 (ribosomal protein L32)
- EFNA1 (ephrin A1)
- CLK1 (CDC like kinase 1)
- IL6R (interleukin 6 receptor)
- FTH1P5 (ferritin heavy chain 1 pseudogene 5)
- NUPR1 (nuclear protein 1, transcriptional regulator)
- RPS19 (ribosomal protein S19)
- CXCL2 (C-X-C motif chemokine ligand 2)
- RBM39 (RNA binding motif protein 39)
- SNRPC (small nuclear ribonucleoprotein polypeptide C)
- RPLP1 (ribosomal protein lateral stalk subunit P1)
- PPP2R2A (protein phosphatase 2 regulatory subunit Balpha)
- RPS27 (ribosomal protein S27)
- PTP4A1 (protein tyrosine phosphatase 4A1)
- FGL1 (fibrinogen like 1)

Down-regulated or lower (459):
ARL8B, LRRC47, PDCD10, TAX1BP3, SPATS2L, WDR1, FAT1, AKR1C2, CDV3, GMFB, CIAO2B, CD163, TKT, GOLGA7, RAC1, TAX1BP1, SOD1, MDH1, TRIB3, YWHAB, TUBB3, UQCR10, BAG3, TXNRD1, ADSL,
HMGB1, FLNA, PGK1, NDUFV2, H3P6, S100A10, ATF4, ARPC1B, SLC2A2, HSPA5, UGP2, NONO, CDK2AP1, HAX1, PABPC1, PALLD, CYFIP1, CORO1C, CCT3, PTBP1, EIF4H, PKD1P1, LIPA, SRP14, ACTN4,
ATP1B1, ATP6V0B, SLC25A3, AKR1C3, CLDN1, PSMA1, TNFRSF12A, PNRC2, MKNK2, SQSTM1, SNX3, TNPO1, HSPB1, CD81, GSTO1, H3-3B, RPS3, HYOU1, ATP13A3, DSTNP2, NEDD8, LAMTOR5, EIF3CL, KRT8, ZYX,
RACK1, HYAL1, RPS9, HPD, PTP4A2, CCNC, AKR1C1, ARF4, VIM, BZW1, STRAP, TUBB, CCNI, PSMG2, ID1, MPST, ATP5F1C, ARL6IP5, JAK1, GCLM, MGLL, CMPK1, LGALS3, NDUFS2, RPS23,
IMPA1, ATP6V0D1, CTNNA1, AOX1, TCEA1, ACTB, RPL5, BSG, HSPD1, PNRC1, IDH1, LGALS4, TRAM1, ITGAV, RBCK1, ANXA7, CDIPT, XPOT, HSPE1, SLC27A2, FLNB, AADAC, ATP5PB, ANGPTL4, MRPL15,
COX7A2L, RFTN1, RPS2, UBB, ACTN1, PPIA, RLIM, GDI2, PDCD6IP, KPNA2, CCT5, CTSB, C6orf62, CSDE1, TSLIG3A, ACAT1, IARS1, RPS6, CLU, MPC2, REXO2, RPL4, GLRX, BMP2, PLS3,
PSMB1, SQOR, CYB5R3, DYNC1I2, NPTN, EEF2, TPM1, CCN2, COPB2, PPP2R1A, DDAH1, HNRNPA1P10, CD151, PSMA3, CNIH1, QARS, NAE1, OSBPL9, NCOA4, EEF1A1P9, MTCH2, SPCS1, RPS12, CAP1, MYH9,
ANXA2P2, PSMB4, RRAS2, HINT1, PLOD2, RBP4, FSTL1, CCT2, PSMA5, MORF4L1, CHCHD2, IMPDH2, RPL29, ETFA, ARL6IP1, RPS7, CTNNAL1, HSP90AB1, S100A6, LYRM1, SH3GLB1, CCT4, ATP5MG, PGM1, WSB2,
APEX1, ATP5F1A, STOM, RPL13, ESD, GNL3, TUBA1B, CLTC, YWHAQ, OLA1, TUBB4B, DYNLT1, SUMO4, ARPC2, VBP1, CAV2, EIF3E, LBR, MRPS35, PEF1, LDHA, USO1, SEPTIN10, SDCBP, ARHGAP29,
HSP90AA1, ACADVL, MAT1A, PTTG1IP, ALDOA, UGDH, PSMA4, RPL3, PSMB6, ZNF706, MAPK6, MGST3, CAV1, SAT1, ABCC2, EEF1A1, CAT, ABLIM1, UBE2D3, TM4SF4, PDLIM1, CAPNS1, ACTR3, JTB, ANXA6,
POLR1D, FERMT2, SEPTIN2, AKAP12, DDX5, CRYZ, MSN, RTN4, GNG5, SARAF, CARS1, RAB5IF, GNG12, HSPA1B, UBA1, EIF2S2, MSMO1, TXN, PICALM, ENO1, LASP1, ARPC5, LGALS1, TARS1, TUBA1C,
FILIP1L, RPS18, STUB1, RIC8A, SLC25A5, MTIF2, RPL10A, LAPTM4A, FLRT3, TMT1A, SEC61B, HIGD1A, EPAS1, PDZK1, ATP5MC3, CSRP1, BHMT2, SH3D19, MBNL2, RPS3A, HNRNPAB, HMGCS1, SAA4, PTS, CANX,
TSPAN6, CCN1, APOB, RPS20, UGT1A4, HSPA1A, NARS1, ACLY, MOCOS, EIF4G2, ILK, RPL8, GHITM, SLC22A5, CYP2C18, CXCL8, IGFBP1, PRDX1, IER3, TXNDC9, COPB1, FDFT1, POR, PHB2, CDH2,
TUBA4A, AKR1B10, ATP5F1B, OAZ1, PDHB, MAP2K1, EEF1G, GOT1, MYO1B, CYP51A1, PEBP1, HSPA8, DERA, NNMT, DYNLL1, VNN1, CERS2, H2AZ1, PRSS23, BIRC2, YWHAZ, GLO1, IER2, SEC31A, IMP4,
HSPH1, ECHS1, NAA50, APCS, DNAJB1, STARD7, SHC1, PABPC4, GBE1, YARS1, HEBP2, ECHDC3, PSMD14, SELENOP, TMEM43, IKBKG, GARS1, HSPA9, DAZAP2, PSAT1, HDGF, LOC728825, GNB1, RHOC, CNDP2,
CAPRIN1, HADHB, ACTR10, TGM2, CALM2, TPT1, NACA4P, TMEM123, MGAT4B, ANGPTL3, SUB1, FN1, RPL12, GBP1, KRT18, SLC25A6, TFRC, HIF1A, RPL11, RHOA, GAPDH, A1CF, SHLD2, GPNMB, LEPROT,
HNRNPU, CHORDC1, PITPNB, IDI1, ATF3, PABPC3, DSTN, RAB32, DNAJA1, TGFBI, DLD, PPA1, MTCH1, MRPL3, FUCA1, AP3S1, ANXA2, RNH1, MORF4L2, MSRB1, EEF1B2, RTRAF, SUMO2, CLIC1, SLC39A14,
FADS3, ATIC, ABLIM3, PPP2CB, PSMB7, MIR21, U2AF1, ACTG1, GLIPR1, ANXA5, BEX3, BNIP3, METTL5, TMED5, UBE2E1, EFR3A, RAB5A, GLDC, DPM1, GATM, ALDH1A1, EPS8, DHCR24, ASS1, MMADHC,
ALDH9A1, HSPA6, TOM1L1, DDX1, SRP19, CAPN2, CD9, MYL12B, INHBE
